CPC016 HEPG2 6H-camptothecin-10.0
Homo sapiens, Enrichr library LINCS L1000 Chem Pert

Set type: genes differentially expressed after treatment with a drug or compound
Resource: https://clue.io/

Up-regulated or higher (42):
AFF1, ALDH3B1, ARHGAP26, ARL3, ATP6V0E1, ATXN2L, BCL6, CACNB2, CCNC, CDK10, CDV3, COPZ1, CYP2A7, DICER1, DLEC1, DPT, ECEL1, EPHB1, ERAL1, GGCX, GZMK, HERC6, HLF, HLTF, ITM2B,
KCND3, KCNMA1, KDM4B, KIDINS220, KLHL20, LDB3, LILRA6, MAPRE3, NEU2, NPAS1, NRSN2, NRTN, PPP1R7, PTPRF, TBX10, ZNF148, ZNF329

Down-regulated or lower (50):
KHDC4, SLC22A5, CLOCK, EIF2B3, SOD2, CNOT6, ERC2, EAF2, INPP1, PLP1, DR1, SRGN, CRIPT, SLC30A10, IQGAP1, DNAJA3, PRX, CRB1, STAT5B, SLC38A6, BNC2, SRC, KLHL21, CDK1, ARHGAP28,
PLXNA1, CNIH1, DUX1, CASKIN2, DSG2, SPN, BMP15, APEH, ADGRE5, CIAO3, PLXDC1, JPT2, NRG1, ITCH, HMG20B, DDR2, COL6A1, SOX11, SPINK2, PPP1R14B, STMN1, SQLE, CA12, PODXL, RNASEH2A
